Organism: Homo sapiens
Source: Harmonizome dataset Tahoe Therapeutics Tahoe 100M Perturbation Atlas
Set type: drug perturbation
Association: gene-drug perturbation associations by differential expression of gene following drug perturbation
Measurement: gene expression by RNA-seq

Increased expression (100):
MYH9, SOD2, DCBLD2, NAV2, NAMPT, OGA, HSP90AB1, FNDC3B, ZNF292, TRIO, ELL2, UGCG, RB1CC1, HIF1A, SPAG9, ZFAND3, ATP13A3, ITGB1, CADM1, FN1, ANLN, SCD, USP9X, TOP2A, SPTBN1,
SNX9, MYOF, RBM39, EPS8, JMJD1C, HELZ, CENPF, MXI1, ERBIN, APP, PGK1, AFDN, LAMP2, MKI67, KDM6A, EEF2, NPM1, MATR3, SBF2, TMSB4X, RTN4, NEK7, ANXA2, HIVEP2, LCORL,
DENND5A, DYRK1A, TNIP1, MSN, NT5C2, HUWE1, PABPC1, PUM2, PTPRJ, MARCHF6, KIF4A, FHIP1A, GOLGA4, WTAP, ERO1A, AKT3, TENT5A, DST, PTBP3, FMNL2, CKAP5, DIAPH3, TXNRD1, SMAD3, EZR,
NEDD4L, ARRDC3, BCLAF1, PHLDB2, NUP153, GLS2, PHIP, TPX2, EDIL3, EPB41L2, NCKAP1, UBE2H, FNIP1, TSC22D2, STAG2, B2M, QKI, RICTOR, UBA6, SLC35F3, KLF7, NPEPPS, TBL1XR1, ANKRD11, PDE10A

Decreased expression (100):
- GAPDH (glyceraldehyde-3-phosphate dehydrogenase)
- FTL (ferritin light chain)
- VIM (vimentin)
- TMSB10 (thymosin beta 10)
- MT2A (metallothionein 2A)
- HLA-B (major histocompatibility complex, class I, B)
- KCNMA1 (potassium calcium-activated channel subfamily M alpha 1)
- GLIS3 (GLIS family zinc finger 3)
- IQCJ-SCHIP1 (IQCJ-SCHIP1 readthrough)
- IGFBP3 (insulin like growth factor binding protein 3)
- MARCKS (myristoylated alanine rich protein kinase C substrate)
- MAGI2 (membrane associated guanylate kinase, WW and PDZ domain containing 2)
- RPLP2 (ribosomal protein lateral stalk subunit P2)
- IER3 (immediate early response 3)
- NDRG1 (N-myc downstream regulated 1)
- TPT1 (tumor protein, translationally-controlled 1)
- GRIN2A (glutamate ionotropic receptor NMDA type subunit 2A)
- IFITM3 (interferon induced transmembrane protein 3)
- RPL37A (ribosomal protein L37a)
- RPS3 (ribosomal protein S3)
- HSP90B1 (heat shock protein 90 beta family member 1)
- RPL35A (ribosomal protein L35a)
- IMMP2L (inner mitochondrial membrane peptidase subunit 2)
- INTS6 (integrator complex subunit 6)
- RPS19 (ribosomal protein S19)
- HMGA2 (high mobility group AT-hook 2)
- RPL19 (ribosomal protein L19)
- EGR1 (early growth response 1)
- RPL23 (ribosomal protein L23)
- RPLP1 (ribosomal protein lateral stalk subunit P1)
- RPS8 (ribosomal protein S8)
- SERPINE1 (serpin family E member 1)
- FRMPD4 (FERM and PDZ domain containing 4)
- PAPPA (pappalysin 1)
- HLA-A (major histocompatibility complex, class I, A)
- PTMA (prothymosin alpha)
- RPS12 (ribosomal protein S12)
- FRMD4A (FERM domain containing 4A)
- TANC2 (tetratricopeptide repeat, ankyrin repeat and coiled-coil containing 2)
- RPL36A (ribosomal protein L36a)
- COL5A1 (collagen type V alpha 1 chain)
- RPL9 (ribosomal protein L9)
- RPS6 (ribosomal protein S6)
- HSPA5 (heat shock protein family A (Hsp70) member 5)
- RPS23 (ribosomal protein S23)
- AGAP1 (ArfGAP with GTPase domain, ankyrin repeat and PH domain 1)
- RPS24 (ribosomal protein S24)
- RPL36 (ribosomal protein L36)
- RNF213 (ring finger protein 213)
- RPL12 (ribosomal protein L12)
- IFI6 (interferon alpha inducible protein 6)
- S100A9 (S100 calcium binding protein A9)
- RPS10 (ribosomal protein S10)
- IFITM1 (interferon induced transmembrane protein 1)
- CTSD (cathepsin D)
- IFI16 (interferon gamma inducible protein 16)
- RPL31 (ribosomal protein L31)
- RPL28 (ribosomal protein L28)
- RPS21 (ribosomal protein S21)
- RPS13 (ribosomal protein S13)
- EIF1 (eukaryotic translation initiation factor 1)
- TMEM132D (transmembrane protein 132D)
- RPS29 (ribosomal protein S29)
- PHLDA1 (pleckstrin homology like domain family A member 1)
- SAMD3 (sterile alpha motif domain containing 3)
- COL1A1 (collagen type I alpha 1 chain)
- GPC6 (glypican 6)
- ZCCHC7 (zinc finger CCHC-type containing 7)
- ZFP36L1 (ZFP36 like 1 zinc finger CCCH-type)
- RBFOX1 (RNA binding fox-1 homolog 1)
- NAV1 (neuron navigator 1)
- SLC8A1 (solute carrier family 8 member A1)
- RPL35 (ribosomal protein L35)
- FBXL7 (F-box and leucine rich repeat protein 7)
- SOX5 (SRY-box transcription factor 5)
- P4HB (prolyl 4-hydroxylase subunit beta)
- RPL37 (ribosomal protein L37)
- TGFBI (transforming growth factor beta induced)
- RPL8 (ribosomal protein L8)
- MT1X (metallothionein 1X)
- ZBTB20 (zinc finger and BTB domain containing 20)
- ISG15 (ISG15 ubiquitin like modifier)
- IFIT3 (interferon induced protein with tetratricopeptide repeats 3)
- RPL32 (ribosomal protein L32)
- ENO2 (enolase 2)
- HLA-E (major histocompatibility complex, class I, E)
- RPS27 (ribosomal protein S27)
- NHS (NHS actin remodeling regulator)
- EPAS1 (endothelial PAS domain protein 1)
- IFIT2 (interferon induced protein with tetratricopeptide repeats 2)
- EGFR (epidermal growth factor receptor)
- TCEAL9 (transcription elongation factor A like 9)
- CALR (calreticulin)
- LOC112694756 (uncharaterized LOC112694756)
- PRKG1 (protein kinase cGMP-dependent 1)
- ITGA3 (integrin subunit alpha 3)
- RPS14 (ribosomal protein S14)
- HMGA1 (high mobility group AT-hook 1)
- RPL26 (ribosomal protein L26)
- RRBP1 (ribosome binding protein 1)

Set: crizotinib_SNU-423
crizotinib perturbation in SNU-423 cell line (Tahoe Therapeutics)
